CPC013 MCF7 24H-BRD-K55612480-10.0
Homo sapiens, Enrichr library LINCS L1000 Chem Pert

Set type: genes differentially expressed after treatment with a drug or compound
Resource: https://clue.io/

Up-regulated or higher (204):
AASS ABCC3 ACAA2 ADARB1 ADCYAP1 ADH5 ADRA1A AHCYL2 AKIRIN2-AS1 AKR1C3 ALAS1 ALDH7A1 ALMS1 ANGPTL2 ANKMY1 ANKRA2 APBA1 APOOL ARHGAP12 ARHGAP19 ARHGAP22 ARHGDIA ARID1A ARID5B ASCL1
ATN1 ATP6AP2 ATP6V0A2 ATP6V0E1 ATRX ATXN1 BIRC2 BMP15 BRMS1 BTD C1QA C2CD2L C2CD3 CA5BP1 CACNA1D CACNA1F CACYBP CADM4 CALU CAPRIN1 CARD10 CASKIN2 CCDC144A CCL18 CCNA2
CCND2 CD40 CD44 CDKN2A CDKN2D CEP68 CEP85 CFH CLASP2 CLDN18 CLEC16A CLEC4A CLU CNPPD1 COL1A1 COPS7B COPS8 COPZ1 CPD CRH CRISP1 CRYGB CRYGC CT62 CTAGE11P
CTSS CYP39A1 DCTD DDX52 DHRS12 DPM2 DPT DR1 DSG2 DST DSTNP2 DTL DUSP22 EDEM2 EI24 ELP4 ENSA EPHA3 EPS15L1 EPS8 EPS8L1 ERBB3 ETV2 FAM182B FAM234B
FBXL12 FBXO24 FBXO5 FOXO4 FRS2 FSHB FSHR GADD45A GALR2 GFAP GHR GNAI3 GRK6 GSTM1 GTF2E2 GTF2H3 GUCY1B1 GUCY1B2 H2AX HAB1 HIC2 HIGD1B HIGD2A HMGXB4 IDUA
IFT122 IGF1R IL16 IL25 ITGA2 ITGB3 ITGB4 KAT2B KAT8 KATNA1 KCTD14 KHDRBS1 LAMA1 LEPR LIG3 LMX1B MAP2K2 MEIS3P1 MIA2 MPC2 MT1G MTMR7 NBR1 NCR3 NFIB
NOP14-AS1 NOTCH1 NOX4 NPAS2 NPBWR2 NPR2 NPTN NR2F6 P2RX5 PBX1 PCDH1 PDGFRA PIGF PIN1P1 PKP3 PLCE1 PLEC PLS1 PMEPA1 PMM2 PNLIPRP2 PPP2R5B PPP6R1 PRPF18 PRPSAP2
PTGES PTK2B PTN PTPRC RAB3GAP2 RABL6 RARB RASA1 SEPTIN6 SFI1 SLCO5A1 SMC1A SNHG20 SNX6 SORBS3 SPIDR SPP1 SRCAP ST3GAL6 STUM SYNGR3 TCP11L1 TNK2 UGT8 VCAM1
WASHC3 XK ZWILCH ZWINT

Down-regulated or lower (175):
EIF2AK1, CYP1A1, DSCC1, CXCR1, SLC25A46, JMJD6, HOXA5, POP4, BLK, AMD1, FAM120C, MYO1F, CENPC, FGFR2, DUSP4, ZNF84, EXTL3, C8orf44, BSPRY, NRCAM, GABRR2, RPS6, YJU2, CHD3, EFCAB14,
EML3, GABRG2, DDR1, SMNDC1, GNPAT, AASDHPPT, GNPDA1, CADM4, ARHGAP35, H2BC9, DNASE1L1, FBLN2, TXNL4B, DUSP3, FBXO11, ANKHD1, GUCA2B, CD47, SOCS2, CD7, DGCR6L, CNOT4, RFX5, TCERG1, ADAM12,
ADAM5, TBC1D16, GNAS, CASP10, GK, RRN3, SHB, CHD7, TRAPPC6A, GUCY1A2, DNASE2, ADRB2, EIF1, HFE, FPGT, TMEM242, TOP2A, HGFAC, BCL6, ARHGAP25, APAF1, SYNE2, PLOD3, UBE3C, NRIP1,
ANXA3, EED, ASXL2, RAB11B, CABIN1, ASB1, DDOST, ELP1, SIKE1, COASY, TIMM17B, ANXA2, PIP4K2B, PDE4DIP, MAPK13, OXCT1, C2CD2, DUX1, BTN3A1, ABHD17A, PSME2, LAGE3, CDH18, AGER, GGCX,
DNAH17, GLOD4, STAT5B, MRPL19, ASMT, ACTR2, RTL10, H2BC5, ADGRE3, PRDX6, DNAJC4, DAXX, AMH, CROCC, CDC14A, CDKN1A, ANXA5, P2RY13, CDHR5, ATRX, FERMT2, GLRX3, CACNG2, DOK2, RAB3GAP1,
BLCAP, CSTF1, ADGRB1, GABBR2, GP2, SLF2, CLCA1, MOG, LINC01565, ASGR1, GPRASP1, DCAKD, COBLL1, ANKRD36BP2, CCHCR1, ALAD, DMP1, ZMYM2, GPR161, HCG4, ARRB2, TCF3, GFI1B, ADCY1, DEGS1,
CDC123, CES3, ACTR5, ATP2A3, ZC2HC1C, COA1, EBP, LINC01558, FTCD, MYL9, JPT2, FUBP1, ATP6V1D, GTF2A2, BAHD1, CD24, CD84, CDKL5, HLA-DMA, MNAT1, ACTB, URI1, TSPAN3, CHD9, CSPG5
